Gene list: CRCGN015_MCF10A.WT.HP_24H:I11
Species: Homo sapiens
Database: Harmonizome dataset Carcinogenome Chemical Perturbation Carcinogenicity Signatures
Description: aroclor 1260 31.94 um perturbation at 24 h in MCF10A.WT.HP (Carcinogenome)
Set type: small molecule perturbation
Association: gene-small molecule perturbation associations by differential expression of gene following small molecule perturbation
Measurement: gene expression by L1000 assay

Increased expression (12):
LAGE3, PPARG, AMDHD2, PDIA5, SNAP25, ADGRE5, BACE2, SDHB, EDEM1, APBB2, CDK4, WIF1

Decreased expression (15):
MSMO1, SGK1, HMGCS1, PIK3C2B, TENT4A, HMGCR, MRPS2, SQLE, S100A8, TKT, LGALSL, PAEP, TNFRSF21, ELOVL4, BASP1
